Gene list: CPC005 HA1E 24H-bisindolylmaleimide iv-10.0
Species: Homo sapiens
Database: Enrichr library LINCS L1000 Chem Pert
Set type: genes differentially expressed after treatment with a drug or compound
Resource: https://clue.io/

Up-regulated or higher (29):
KCNMA1, KLHL9, ARIH1, KHSRP, ADARB1, CPNE6, ARHGEF3, CPOX, NFIB, IL12A, NOTCH1, ACTB, ZNF329, OPLAH, L1CAM, NPRL3, KCND3, LEPR, CEP97, DYRK2, NPAS1, CRYGB, ATP2B2, COX7B, IL16,
HTR5A, CALM1, TM4SF1, XBP1

Down-regulated or lower (41):
ABCA4, ADCY2, ADH5, ARHGAP19, ARHGAP22, ARHGAP25, BABAM2, BCR, BIRC2, C19orf53, CD40, CHD7, COX5A, DKK3, EDDM3B, EGFR, EIF5B, EPS8L2, ERAL1, FAM135A, GADD45B, GDPD5, GOSR1, GRN, GTF2H3,
KCNJ3, LCOR, MAP2K3, NKAPD1, PPP2R5D, PTPRC, RNH1, SLC27A3, SLC2A6, SMNDC1, SOX11, STAMBP, TIMCC, TRPM3, ZWILCH, ZWINT
